Set: CKLF
Organism: Homo sapiens
Source: Harmonizome dataset CM4AI KOLF21J CRISPRi Gene Perturbation Atlas
Set type: gene perturbation
Association: gene-gene perturbation associations by differential expression of gene A following perturbation of gene B
Measurement: gene expression by RNA-seq
chemokine-like factor. The product of this gene is a cytokine. Cytokines are small proteins that have an essential role in the immune and inflammatory responses. This gene is one of several chemokine-like factor genes located in a cluster on chromosome 16. The protein encoded by this gene is a potent chemoattractant for neutrophils, monocytes and lymphocytes. It also can stimulate the proliferation of skeletal muscle cells. This protein may play important roles in inflammation and in the regeneration of skeletal muscle. Alternatively spliced transcript variants encoding different isoforms have been identified. Naturally occurring read-through transcription occurs between this locus and the neighboring locus CMTM1 (CKLF-like MARVEL transmembrane domain containing 1).[provided by RefSeq, Feb 2011] (NCBI Entrez Gene Database, 51192)

Increased expression (251):
SPRR1B PNOC PTK6 MMP21 BMP3 RSPH1 FCMR RNF39 TNFSF9 GC TMEM121 S100A5 COPZ2 GCKR TPSD1 DRP2 TDRD9 TUBA4B OR7A17 CPB2 PRDM7 KIF2B TDO2 NR4A3 TLDC2
TGM5 CYP3A43 TMEM156 TSKS PTCRA LRRC74A RNF224 CHRM1 PKD2L1 TGM7 XCR1 ADAM20 ERAP2 PIRT ABRA ANKRD30A STOML3 TMEM215 MMP10 ANGPTL3 ABCC11 MT1A C7orf57 LIPC CSNK2A2IP
TAS2R5 CFHR4 CFHR3 FAM187B CD96 CHADL PARP3 CAPN14 PCDHA3 C5orf52 KCNT1 CFAP45 RNF113B NR1I3 DAO WNT11 VSX2 TRIM60 VIT ASB15 SLC5A7 IGFL3 LRRC56 CAPN8 OLFM4
PABPC1L2A SSTR5 GYPB GPR21 TAL2 LYNX1 TMEM191B FAM131C CASP4 CELF3 TMEM176B TRIM17 MUC6 EPPIN SLC35G5 IL1RN STARD8 SOX14 OR2W3 POU3F2 URAD CTXN2 SPEF1 SLC4A1 TMEM275
MAGED4B DLX2 PENK CTSS HES2 SMIM41 LRRC15 VSIR TEKT5 DHH SLC22A24 P2RX2 LRRK2 KLK14 ALPG SPATA9 DAW1 NCR3 FAM240A TEX53 LMX1B C10orf105 CXorf58 SMPD1 CIMIP2C
OR52N2 NLRP14 MEIOSIN PLA2G2C PSG9 FREY1 MYH7B NYX CFAP206 MYADML2 GSTT4 ERVV-2 SERPINB7 COX7B2 PCDHGA3 TBC1D21 ENDOU CH25H SHOX2 CT55 POF1B PLN DQX1 BTNL3 NOX1
ZNF366 LRRN4 BATF2 DNAJC22 OR13A1 TSPAN32 RORC CEACAM16 CHRFAM7A LRRC32 FBXO39 CDHR5 CAMK2A GOLGA6B CLDN16 ENTPD8 CARMIL2 JSRP1 PCDHGA9 ACER1 SELP C2CD4A HKDC1 CLEC4G MMP3
KLF1 ZDBF2 AHNAK MTMR4 NSRP1 THRSP MRPS18C SNTG1 PPP1R13L CYREN CASP7 ANKRD28 LRCH1 SEC22C RBM39 C3orf22 MAPT DNPH1 ATP6V0E2 GSG1L ACTA1 PADI3 OR2A12 PDZD7 ARHGAP15
IL11RA ZBBX PSMB8 ENO4 SPATS2L SHISAL1 COG6 EEF1AKMT1 ALG2 CDK5RAP2 DPM1 TRMT11 TMBIM6 ZIC2 ZNF496 MZT1 TLL1 ZNF821 HSCB CLINT1 GTF3C5 FCHSD1 PLXNA3 CEP44 MRPS35
CDH20 ADAM19 PCDHA10 ANKRD18A PPP1R12C STK16 SLC30A7 SUPV3L1 SNU13 PPP1R13B ACP3 GUCA1B PLK3 MCMDC2 FANCC ZC3H12A SLC4A9 RDH11 ETS2 RPL9 OXSM PDK2 EBPL DALRD3 ZNF461
MPHOSPH10

Decreased expression (111):
C5AR1, RAB3A, ASPG, RASGEF1C, GPR162, AKAP14, CCN1, GCNA, MYLK4, C1orf216, TMIGD2, ABHD1, AIFM3, ADGRE3, ZNF804A, DDX4, LGALS9, HYPK, IRX4, MEIKIN, GGN, SHCBP1L, PIK3C2G, MANSC4, PKD1L1,
LRRC19, SDS, ATP10B, TMEM225B, CCDC163, VEGFD, H3C13, MDGA1, SIAH3, SAMD15, THTPA, GJA3, MAP3K4-AS1, TLR3, C1orf202, H4C1, CMTR1, GLDN, NADSYN1, TCTN3, EFNA1, TYMP, TMC4, ZRSR2, ALAD,
CCDC110, ANGPT1, SGCZ, MUC3A, SHFL, NUP85, TMEM258, MORN4, MRPL37, TMOD1, ACY1, SGPL1, ARHGAP18, MROH7, ADAMTSL2, CKLF, BEST4, ARL16, EDNRA, DAP, CDH18, CNKSR1, RAB8A, ZNF672, FSIP2,
CCNE2, HSH2D, VWC2, FAM178B, SYT16, MYH10, NOLC1, NATD1, MOB1B, RASIP1, HERPUD2, RAB34, CLVS2, CKS1B, GNG5, ITGA11, ZNF32, SCO2, STEAP2, SAFB2, ARHGEF7, EIF2B5, KLC3, RWDD2B, RAC3,
USP33, CFAP300, BARD1, PLTP, DDIT4L, BCL7C, MORC4, YEATS4, SF3A1, GRN, MRPL28
